# Lazabemide

Organism: Homo sapiens
Source: Enrichr library LINCS L1000 Chem Pert Consensus Sigs
Set type: genes differentially expressed after treatment with a drug or compound
Resource: https://maayanlab.cloud/sigcom-lincs/#/Download

Up-regulated or higher (244):
RGS5, XAF1, UBE2J1, SLC7A1, TOX, FABP7, PKP1, HMGN1, WIF1, NUSAP1, ADGRG6, PCOLCE, MAGED2, PRAME, RRP12, MAB21L1, GABBR1, WFS1, DNAJB2, NFE2L1, ZW10, RGS13, SLC17A3, PAPSS2, GAD1,
CHGB, DMAC2L, KRT14, SUCLG1, ALDH3B2, IRF6, RRAGD, PDZK1, HOXB2, DST, KRT16, GEM, ADAT1, PHKA1, DDX21, NHERF1, MAGEH1, LTBP1, LAMP3, AQP3, SEMA6A, AKAP7, GPER1, NINL, CRABP2,
CADM1, SLC37A4, MAGED1, NR1H2, MAB21L2, FBP1, G0S2, JPT2, TBX3, CEACAM6, GRB7, DZIP1, ACTN4, SLC75A1, RALGDS, SNAP25, NEFM, PSMD4, FOSB, MEIS1, RBL2, PGGHG, STC2, IL13RA2, VAMP2,
CTSV, DUSP6, CXCL14, COL6A1, AUTS2, RRAGA, ARHGAP32, SERPINB4, UGCG, SLC67A1, ISL1, NRN1, FOSL2, PGAP3, MAPK9, MEOX2, ZNF281, EDN3, PCK2, MTMR11, CD320, KIAA0232, TSPYL5, VCL, ADGRE5,
SPRR1B, ENPP2, TPM2, SFRP1, ABCF1, PRODH, CDK5RAP3, FMO2, EIF4E2, EIF4A1, LHFPL6, FXYD6, XYLT1, NCOR2, ANGPT1, SFN, JPT1, ARMCX1, RECK, MAP3K6, KRT6A, CYTL1, PFKFB3, PRPF4, MME,
MICAL1, TSPAN7, NOVA1, CEBPA, GATM, SF3B4, SLC27A3, CCL2, ALDH3B1, RSRC1, UGDH, RND3, MICALL1, C2CD2, MGP, LGALS2, BDNF, TUBB2B, ALDH2, DNPEP, NETO2, CDH2, OLFM4, AOX1, CBS,
SORBS3, ALDOB, MMP9, SPON2, XPNPEP1, PSIP1, AQP1, DEFB1, MYH11, JAM3, TIMM17B, GULP1, TNFSF10, SELENBP1, PDHA1, NBEA, ETS2, PNISR, ZIC1, SERPINB3, PRSS3, GRHPR, BGN, KRT13, GPD1L,
CDK6, RPL39L, DPY19L1, COL6A2, SACS, UGT2B28, BEX1, BAMBI, SERPINB2, SCG2, EGR3, PUM3, ADH1B, ANPEP, COL2A1, TNC, CALCOCO2, NFKB2, ADIRF, PMP22, PCK1, LRRFIP1, ERBB3, PAF1, PRPH,
GRIA2, CEACAM5, NLRP2, KRT5, EHD3, FGFR3, ACE2, STMN2, CHEK2, GJA1, CXCL2, IL6R, NR4A1, TYMS, AMOTL2, DLK1, DSG3, GPM6B, SCPEP1, EMP1, DNAJA3, KRT15, SMAGP, KRT6B, KLF4,
JAK2, IRX5, TIAM1, PRPS2, DLC1, METRN, ZWINT, LAP3, WNT5B, PDLIM2, ZNF512B, MELK, GRB14, VSNL1, ZDHHC11, DNMT3A, ELN, RGS20, IGFBP2

Down-regulated or lower (247):
MAN1C1, ABL1, PCP4, HP, OAZ1, CEMIP, FERMT1, FCGR2C, RTN3, DPYD, CRK, ZHX2, CST6, HLA-DQA1, SLC25A13, RARRES1, DSE, DNM1L, ATAD2, LSM7, OPN3, BIK, BCAS1, TFF2, CPE,
PRKCB, CDKN1A, CLEC5A, GSTM3, VNN1, PTGS2, EPCAM, ACSL3, CD8A, SLPI, ADAM9, MAP3K5, CREB1, PPARG, SHB, GPX3, MTERF3, ABHD4, AP1S2, ING3, PRDX2, PHACTR2, ADI1, TSC22D1, SLC38A2,
DAD1, RAB4A, CYP1B1, NUDT9, EIF5A, CYBA, TIA1, COX7A1, CD99, ZBED1, LPAR6, NVL, TXNIP, HS2ST1, TMEM123, GCLM, SLC2A6, TIPARP, RNF167, GSTT1, NMU, CDKN1B, XPO7, LAGE3, DIPK1A,
GANAB, MYO5C, BHLHE41, ZNF91, RFC2, ZNF395, TGFBI, PLAAT3, CAPRIN1, PLAAT4, LGR4, DEGS1, UCHL3, CHST15, MCUB, DUSP3, CCNA1, CDK14, F5, SLC7A11, SLN, CSNK1E, FNTA, LYN, SRP9,
DAP, KLK6, DOCK4, FAM13A, TOX3, FCGR2B, ATP5IF1, RB1, ACSM3, TDO2, NMB, MB, FOXO1, BAX, SPINK1, TFF1, EIF5, AKIRIN1, GPR88, ANKRD28, MYBPC1, GADD45A, GZMA, MYCL, FST,
CXCR4, HS3ST1, SPOCK2, PPM1H, CREG1, MYL2, ANO1, ABCG2, CLEC11A, RARRES2, SEC61G, RIN2, GZMH, CSGALNACT1, FBXO28, CALD1, GZMK, CBFB, CGA, CPVL, TCEAL9, KMO, TIMP2, MLLT11, LIPG,
FAM117A, GATA6, ATXN1, RCBTB1, LPL, KRT7, GZMB, P4HTM, UBE2E3, NAGK, INSIG1, EPHA3, PKP2, BSG, GAL, NELL2, CAPN2, GABRP, WNT5A, SNAI2, CD59, CD52, AKR1C1, TCL1A, S100A8,
TMT1A, PSCA, NPDC1, SELENOF, CD200, NFATC3, TF, MAF, MERTK, MBP, ZBED2, MAPK13, CLIC2, BTG2, COQ8A, STEAP1, DAPK1, LRIF1, CDKN2A, MITF, TPD52, GPX1, SSBP2, CD27, TBL1X,
PLOD2, AMIGO2, TIMM22, MKNK2, LTF, CNIH4, CD36, CD9, TMPRSS3, COL4A6, RNASET2, TLR4, ZFP36L1, GALNT3, CA12, MIF, S100A4, TAX1BP3, RESF1, SNX7, HNMT, ACSL5, RPA2, ITPKB, AGR2,
SPOCK1, RDH11, ANXA10, PRSS21, CSRP1, PIEZO2, AKR1C3, MICAL2, ZBTB38, SLC12A8, DNAJC12, IGHMBP2, VGLL4, ADAMTS5, CCL5, GDF15, AKR1C2, ADGRG2, PTGES3, KLK2, CASP3, MMP7
